Organism: Homo sapiens
Source: Harmonizome dataset LINCS L1000 CMAP Signatures of Differentially Expressed Genes for Small Molecules
Set type: small molecule perturbation
Association: gene-small molecule associations by differential expression of gene following small molecule perturbation
Measurement: gene expression by L1000 assay

Increased expression (52):
- 1060P11.3
- AARS1 (alanyl-tRNA synthetase 1)
- ACSL3 (acyl-CoA synthetase long chain family member 3)
- AP2B1 (adaptor related protein complex 2 subunit beta 1)
- ASNS (asparagine synthetase (glutamine-hydrolyzing))
- CHAC1 (ChaC glutathione specific gamma-glutamylcyclotransferase 1)
- CLIC4 (CLIC family member 4)
- CYP1B1 (cytochrome P450 family 1 subfamily B member 1)
- CYP51A1 (cytochrome P450 family 51 subfamily A member 1)
- DDIT4 (DNA damage inducible transcript 4)
- DHCR24 (24-dehydrocholesterol reductase)
- DHCR7 (7-dehydrocholesterol reductase)
- EBP (EBP cholestenol delta-isomerase)
- ELOVL5 (ELOVL fatty acid elongase 5)
- ELOVL6 (ELOVL fatty acid elongase 6)
- ERG28 (ergosterol biosynthesis 28 homolog)
- F3 (coagulation factor III, tissue factor)
- FADS1 (fatty acid desaturase 1)
- FADS2 (fatty acid desaturase 2)
- FDFT1 (farnesyl-diphosphate farnesyltransferase 1)
- FDPS (farnesyl diphosphate synthase)
- GPRC5A (G protein-coupled receptor class C group 5 member A)
- HERPUD1 (homocysteine inducible ER protein with ubiquitin like domain 1)
- HMGCR (3-hydroxy-3-methylglutaryl-CoA reductase)
- HMGCS1 (3-hydroxy-3-methylglutaryl-CoA synthase 1)
- HSD17B7 (hydroxysteroid 17-beta dehydrogenase 7)
- HSP90B1 (heat shock protein 90 beta family member 1)
- HSPA5 (heat shock protein family A (Hsp70) member 5)
- IDI1 (isopentenyl-diphosphate delta isomerase 1)
- INSIG1 (insulin induced gene 1)
- LDLR (low density lipoprotein receptor)
- LGALS1 (galectin 1)
- LSS (lanosterol synthase)
- ME1 (malic enzyme 1)
- MGP (matrix Gla protein)
- MSMO1 (methylsterol monooxygenase 1)
- MTHFD2 (methylenetetrahydrofolate dehydrogenase (NADP+ dependent) 2, methenyltetrahydrofolate cyclohydrolase)
- MUC5B (mucin 5B, oligomeric mucus/gel-forming)
- NEAT1 (nuclear paraspeckle assembly transcript 1)
- NNMT (nicotinamide N-methyltransferase)
- NSDHL (NAD(P) dependent 3-beta-hydroxysteroid dehydrogenase NSDHL)
- PBX1 (PBX homeobox 1)
- PDIA3 (protein disulfide isomerase family A member 3)
- S100A14 (S100 calcium binding protein A14)
- SCD (stearoyl-CoA desaturase)
- SLC7A11 (solute carrier family 7 member 11)
- SLC7A5 (solute carrier family 7 member 5)
- SQLE (squalene epoxidase)
- TFF1 (trefoil factor 1)
- TFF3 (trefoil factor 3)
- TPD52L1 (TPD52 like 1)
- XBP1 (X-box binding protein 1)

Decreased expression (6):
- CLC (Charcot-Leyden crystal galectin)
- S100A8 (S100 calcium binding protein A8)
- S100A9 (S100 calcium binding protein A9)
- SDC2 (syndecan 2)
- TDO2 (tryptophan 2,3-dioxygenase)
- TMEM45A (transmembrane protein 45A)

Set: BRD-K84450674_-666_VCAP_6.0_h_10.0_um
